CPC019 HCC515 6H-BRD-K79459005-10.0
Homo sapiens, Enrichr library LINCS L1000 Chem Pert

Set type: genes differentially expressed after treatment with a drug or compound
Resource: https://clue.io/

Up-regulated or higher (50):
RREB1 PTMA PRDM4 NCR3 COPZ2 NR4A2 NPEPL1 BICD2 NPY LEPR B4GALT1 KAT8 ZNF33B DUSP7 STK39 CTSE KIF18B AAK1 DNTTIP2 DYRK2 LOC440434 PPP1R14B KCND3 LHCGR BBS4
PMS2P5 RPL18 RALBP1 APOOL MAP2K2 CLDN18 BCAP29 DICER1 REEP4 CAD PGGT1B RAB11FIP2 ADI1 ANAPC5 HSPG2 RPA1 NPHP4 RPS6 TRIM23 TANK ITGBL1 KERA BHLHE40 CRYGC SLC30A10

Down-regulated or lower (34):
DLEC1, PRKACA, ARHGAP26, GGCX, ATF7IP, ALB, ZNHIT3, CILP, ZSCAN12, ZNHIT6, ANK2, SSBP2, ACSF2, ARL2BP, GYG2, IGFBP2, ZNF787, ZNF91, DEXI, ZNF783, FPGS, CEP85, NMT1, ZNHIT2, CCNF,
PDIA6, ZSCAN18, ZNF79, BTD, ZNF821, CCNB1, IL13RA1, CYP2A7, ZSCAN2
